Set: CPC013 HEPG2 6H-BRD-K93578426-10.0
Species: Homo sapiens
Database: Enrichr library LINCS L1000 Chem Pert
Set type: genes differentially expressed after treatment with a drug or compound
Resource: https://clue.io/

Up-regulated or higher (50):
- EPHA3 (EPH receptor A3)
- AMDHD2 (amidohydrolase domain containing 2)
- CLPTM1 (CLPTM1 regulator of GABA type A receptor forward trafficking)
- BRCA1 (BRCA1 DNA repair associated)
- FLAD1 (flavin adenine dinucleotide synthetase 1)
- WNT7A (Wnt family member 7A)
- AGL (amylo-alpha-1,6-glucosidase and 4-alpha-glucanotransferase)
- CLCNKB (chloride voltage-gated channel Kb)
- ZRSR2 (zinc finger CCCH-type, RNA binding motif and serine/arginine rich 2)
- MNAT1 (MNAT1 component of CDK activating kinase)
- ANAPC5 (anaphase promoting complex subunit 5)
- COCH (cochlin)
- ARHGAP22 (Rho GTPase activating protein 22)
- ZDHHC6 (zDHHC palmitoyltransferase 6)
- BRD3OS (BRD3 opposite strand)
- ADCYAP1 (adenylate cyclase activating polypeptide 1)
- C5 (complement C5)
- HTR3A (5-hydroxytryptamine receptor 3A)
- CHL1 (cell adhesion molecule L1 like)
- PTMA (prothymosin alpha)
- LAGE3 (L antigen family member 3)
- PPP1R14B (protein phosphatase 1 regulatory inhibitor subunit 14B)
- GCAT (glycine C-acetyltransferase)
- SLC25A4 (solute carrier family 25 member 4)
- DOCK9 (dedicator of cytokinesis 9)
- ZNRF4 (zinc and ring finger 4)
- INHBE (inhibin subunit beta E)
- ZNHIT1 (zinc finger HIT-type containing 1)
- CREB3L1 (cAMP responsive element binding protein 3 like 1)
- ZNF93 (zinc finger protein 93)
- ADI1 (acireductone dioxygenase 1)
- TCP11L1 (t-complex 11 like 1)
- COL19A1 (collagen type XIX alpha 1 chain)
- TM9SF3 (transmembrane 9 superfamily member 3)
- FBLN2 (fibulin 2)
- MARS1 (methionyl-tRNA synthetase 1)
- FERMT2 (FERM domain containing kindlin 2)
- CCDC144A (coiled-coil domain containing 144A)
- AURKA (aurora kinase A)
- ATP6V0C (ATPase H+ transporting V0 subunit c)
- ADH5 (alcohol dehydrogenase 5 (class III), chi polypeptide)
- EAPP (E2F associated phosphoprotein)
- PLS1 (plastin 1)
- DSG2 (desmoglein 2)
- CNOT7 (CCR4-NOT transcription complex subunit 7)
- AAK1 (AP2 associated kinase 1)
- LMAN1 (lectin, mannose binding 1)
- ALG12 (ALG12 alpha-1,6-mannosyltransferase)
- CHRDL1 (chordin like 1)
- CYP2R1 (cytochrome P450 family 2 subfamily R member 1)

Down-regulated or lower (33):
ACO2, ADRB3, ALX3, CALCB, CCDC25, CCDC33, CCDC40, CDK10, CYB561D2, CYP1A1, CYP4A11, DECR2, DHRS2, DNAH6, DPY19L2P2, EED, ELOVL6, FAM120A, GMFB, GNAT1, HCG4B, HLA-DRA, HRH3, IL1R1, LDB3,
LMO4, LPGAT1, NRSN2, SGCB, SPAG7, STK10, TLE1, TSPOAP1
